# Hnf4a KO mouse GSE3124 sample 200

Organism: Mus musculus
Source: Enrichr library Gene Perturbations from GEO
Set type: genes differentially expressed after knockdown, knockout, mutation or overexpression of the named gene
Resource: http://www.ncbi.nlm.nih.gov/geo/

Up-regulated or higher (243):
1700094J05Rik, Abcg5, Adcy4, Adh1, Agr2, Aldob, Apcs, Apoa4, Apoc3, Apoe, Atoh8, Atp5f1d, Atp5me, Atp5pd, AW112010, B2m, Bax, BC024137, Bcl2l15, Bsnd, Btbd3, Btg1, C77137, Casp6, Ccl6,
Cd14, Cd164, Cd24a, Cd74, Cdk5r1, Ceacam1, Chga, Chgb, Chic2, Cilp2, Clca1, Clic1, Clps, Clu, Cox17, Cox4i1, Cox5b, Cpa1, Creb3l3, Ctss, Cxcl13, Cyp3a13, Cystm1, Cyth3, Dab2ip,
Ddx39b, Defa-rs12, Defa-rs2, Defa31, Dgat2, Dmbt1, Dnajb11, Dynll1, E230006M18Rik, Egfl8, Eif3f, Eif4a2, Eif5a, Elf3, Elob, Emg1, Eno1, Eno1b, Ephx2, Eps8l3, Exosc4, Fcgbp, Frat2, Fxyd3, G6pc1,
Gabarap, Gapdh, Gbp4, Gga2, Gjb4, Gm10269, Gm10335, Gm10923, Gm12508, Gm16374, Gm16409, Gm5526, Gm5805, Gm6402, Gm6788, Gm8225, Gpd2, Gpr3, Gpx1, Gpx2, Grb2, Grk2, Gstp1, Guca2a, Gucy2e,
H1f10, H2-L, H2ac23, H2az1, H2bc4, Hba-a2, Hbb-b1, Hbb-b2, Hmgcs2, Hmgn2-ps1, Hopx, Hoxc9, Id1, Ifi30, Igflr1, Igkv6-23, Igkv6-25, Il18, Itln1, Jund, Klhl36, Klk1, Klk1b9, Krt18, Krt27,
Leap2, Lgals2, Lgals3, Lgals9, LOC100503055, LOC100503721, LOC100504949, LOC493582, LOC630855, Loxl1, Lrp5, Lsr, Lypd8, Lypd8l, Mapk13, Mela, Mmp7, Mpp2, Mptx1, Mrps18a, Muc13, Muc17, Myl9, Ndufa1, Ndufa3,
Ndufa7, Ndufb5, Ndufc2, Nfkbia, Nhsl2, Nkx2-9, Nupr1, Oas1a, Pdcd4, Pebp1, Pfn1, Pkm, Pla2g2e, Pou3f2, Prdx5, Prom1, Prr13, Cap1, Ptger1, Ptk7, Ptma, Rac3, Rack1, Reg1, Reg3b,
Reg3g, Reg4, Retnlb, Rfk, Rnase4, Rnf186, Sag, Rpl10, Rpl13, Rpl17-ps10, Rpl17-ps9, Rpl19, Rpl24, Rpl27a, Rpl37a, Rpl39, Rps15, Rps15a, Rps21, Rps24, Rps26, Rps28, Rps3, Rps5, Rtl8a,
S100a11, Sds, Scgb2b20, Sdc4, Sec61g, Serinc3, Serpinb6a, Slc12a2, Slc28a2, Slc6a13, Smpdl3b, Smr3a, Snx17, Speer4f1, Spink1, Spink4, Spint2, Sprr2a1, Sprr2a2, Sprr2k, St14, St3gal4, Tceal9, Tff3, Tifa,
Tm4sf20, Tmem176b, Tmsb10, Tmsb4x, Trhr2, Tsks, Tspan3, Tuba1a, Tuba1b, Uap1l1, Uqcr10, Uqcrb, Uqcrh, Utf1, Vamp8, Wfikkn1, Zg16, Zyx

Down-regulated or lower (357):
Aadac, Abcb1a, Abcb4, Abcd3, Abcg2, Abhd11os, Acaa1a, Acaa1b, Acaa2, Acadm, Acadvl, Ace2, Aco1, Acox1, Acsl5, Actb, Actg1, Actr2, Actrt1, Acy1, Ada, Adh4, Ak3, Akr1c12, Akr1c13,
Akr1c14, Aldh1a1, Aldh1a7, Aldh1b1, Aldh3a2, Aldh9a1, Amn, Ankrd33, Anpep, Anxa13, Anxa4, Aoc1, Apoa1, Aqp1, Por, Arg2, Arpc3, Aspa, Atp5f1b, Atp5mc3, AY036118, BC094435, Bkgd, Bsg, Bst1,
Ca4, Calm1, Calml4, Calr, Canx, Casp7, Cat, Cbr1, Ccl25, Ccl5, Ccs, Cct6a, Cd81, Cdh1, Cdh17, Cenpv, Cept1, Ces1f, Ces2c, Ces2e, Cgref1, Chchd2l2, Chdh, Ckb, Ckmt1,
Cldn7, Clta, Cltc, Cmbl, Cnbp, Cndp2, Copa, Coxfa4, Cps1, Crip1, Gip, Scp2, Cth, Ctsz, Cubn, Cyb5r3, Cyc1, Cyfip1, Cyp2b10, Cyp2d26, Cyp2j6, Cyp3a11, Cyp3a25, Cyp4a10, Cyp4b1,
Cyp4f14, Cyp4f16, Cyp4v3, Dazap2, Ddc, Defa29, Dgat1, Dnase1, Gpt, Dpep1, Dpp4, Dstn, Dync1li1, Dynlt1a, Eci1, Eef1a1, Eef1b2, Eef2, Enpep, Epb41l3, Epcam, Esd, Etfa, Etfdh, Ezr,
Fabp1, Fabp2, Fam151a, Fau, Fth1, Ftl1, Gclc, Gipc2, Gk, Gltp, Glud1, Gm12191, Gm12481, Gm13363, Gm4076, Gna11, Gng12, Gpcpd1, Gpd1, Gsta1, Gsta3, Gstm1, Gstm3, Gsto1, Gzma,
H2-T3, H2az2, H3f3b, Hadha, Hadhb, Hexb, Hint1, Hkdc1, Hmgcs1, Hnrnpd, Hpgd, Hsd17b11, Hsd17b4, Hsp90b1, Idh1, Ifi27l2b, Ighg, Ighg2b, Igkv12-46, Il23a, Itpk1, Junb, Mpp1, Krt19, Krt20,
Krt8, Lap3, Lct, Ldha, Lgals4, Lgals6, LOC100044627, Lrrc59, Lypla1, Lyz1, Lyz2, Man1a, Maoa, Mapk6, Marchf6, Mbnl1, Mcfd2, Mdh2, Me2, Mep1b, Mertk, Mgst1, Mgst2, Mme, Mocs2,
Mogat2, Mpnd, Mrfap1, Mrpl39, Ms4a10, Ms4a8a, Msmo1, Mt1, Mt2, Myh14, Myo5b, Naca, Nars1, Nat8, Ndufa6, Ndufab1, Ndufb6, Neat1, Nherf1, Nipsnap3b, Nqo1, Nt5c, Nts, Oat, Ostc,
Otc, P4hb, Pbld2, Pcbp1, Pck1, Pdzk1, Peli1, Pepd, Ggt1, Pgrmc1, Phgr1, Phyh, Picalm, Pla2g2a, Plac8, Plbd1, Plgrkt, Plin3, Pls1, Pomp, Ppia, Ppp1cc, Prap1, Prpsap1, Prxl2b,
Psma3, Psma4, Psme2, Ptgr1, Pmp22, Pygm, Qdpr, RAB1, Rab5c, Rab8a, Rbm47, Rdh7, Rdh9, Reep6, Reg3a, Retsat, Rpl13a, Rpl14, Rpl14-ps1, Rpl21, Rpl23, Rpl26, Rpl3, Rpl31-ps12, Rpl35a,
Rpl36a, Rpl37rt, Rpl38, Rpl39-ps1, Rpl4, Rps14, Rps23, Rps27a, Rps29, Rps4x, Rps6-ps4, Rps7, Rps8, S100a10, Sar1b, Scin, Sec14l2, Sec23a, Selenop, Sem1, Sfmbt2, Sgk1, Slc15a1, Slc22a1, Slc25a10,
Slc25a15, Slc25a20, Slc27a2, Slc27a4, Slc2a2, Slc37a4, Slc3a2, Slc47a1, Slc4a7, Slc51a, Slc5a1, Slc5a4a, Slc5a4b, Slc6a20a, Slc7a7, Slc7a8, Slc7a9, Soat2, Sod1, Sptssa, Srsf5, Stk17b, Sucla2, Sult1b1, Sult1d1,
Synj2bp, Me1, Tkfc, Tm4sf5, Tm6sf2, Tma7, Tmbim6, Tmem230, Tmem50b, Tmigd1, Tpd52, Tpt1, Treh, Tspan8, Tstd1, Txndc17, Ubb-ps, Ubc, Ugdh, Ugt1a10, Ugt2a3, Ugt2b34, Ugt2b5, Vdac2, Vil1,
Vmp1, Vnn1, Xpnpep1, Xpnpep2, Ybx3, Zfp526, Zmynd10

Study: GSE3124
